Acetazolamide-47 mg/kg in Corn Oil-Rat-Liver-3d
Rattus norvegicus, Enrichr library DrugMatrix

Set type: genes differentially expressed in rat or human cells and tissues after a compound
Resource: https://ntp.niehs.nih.gov/drugmatrix/

Up-regulated or higher (328):
A2m, Aasdhppt, Acadl, Acp2, Acsl4, Acta2, Adh1c, Adh4, Adi1, Aif1, Ak2, Akr7a3, Alad, Alb, Apcs, Apoa1, Apoe, Arf4, Arf5, Arl1, Arl8b, Asgr1, Atp5pb, Atp5po, Atp6v1f,
Avpr1a, Bcas2, Btf3, C18h18orf32, C1h11orf58, C1qc, C4bpa, C4bpb, C8b, C9, Ca3, Calm2, Canx, Cars1, Cbr4, Ccl6, Ccna2, Ccnt2, Cd302, Cdc42, Cdk1, Cept1, Cfi, Cfl1, Chchd3,
Churc1, Cideb, Cisd1, Clpx, Cltc, Comt, Copb2, Cops9, Cp, Cpt1a, Cr1l, Creld2, Crot, Csde1, Ctsc, Ctsh, Ctsl, Cycs, Cyp1a2, Cyp2c11, Cyp2c22, Cyp2c6, Cyp51, Cyp7a1, Dctpp1,
Ddx6, Depp1, Desi2, Dnajc15, Dnajc9, Dram2, Dstn, Dusp7, Dynll1, Dynll2, Eef1e1, Eif2s2, Eif4ebp1, Emc3, Enpep, Enpp2, Ephx1, Ergic1, F10, F5, Fabp7, Fam162a, Fkbp11, Fmo1, Fth1,
Gars1, Gc, Gck, Gckr, Gdi2, Gemin6, Gjb1, Gk, Gnpnat1, Grpel1, Gspt1, Gtf2h5, Hacd2, Hadh, Havcr1, Herpud1, Hmgcr, Hmgcs1, Hmgn1, Hnrnpa1, Hprt1, Hsbp1, HSD3B, Hspe1, Idi1,
Igfbp3, Il1rap, Il6r, Il6st, Immt, Ipo7, Itih3, Ivns1abp, Kdelr2, Klf4, Klf9, Pnp, Lamp2, Laptm4b, Ldhal1, Lmbrd1, LOC120101643, LOC685548, Lrpprc, Lsm5, Lsr, Ltap1, Lyve1, Magt1, Mal2,
Manf, Map3k12, Mat1a, Mbl1, Mfsd2a, Mgmt, Mgst1, Mpst, Mrpl16, Mrpl18, Mrpl27, Mrpl28, Mrpl43, Mrpl45, Mrpl53, Mrps12, Mrps25, Mrps30, Mrps7, Msmo1, Mtarc1, Mtarc2, Mtch2, Mtss1, Mxd4,
Myd88, Ndufa5, Ndufb11, Ndufb5, Ndufs7, Ndufv2, Nedd8, Nme1, Nme2, Npm1, Nptn, Nr1h4, Nsdhl, Nudt21, Nudt4, Nupr1, Orm1, Ostf1, Otc, P4hb, Pacc1, Pck1, Pdcd2, Pdcd6ip, Pdia3,
Pdia4, Pdpk1, Pebp1, Pemt, Pfdn5, Pgam1, Pgcka1, Pgk1, Pgrmc1, Pigr, Pkdcc, Plau, Plekhf1, Plpp3, Pnpla2, Pnpt1, Polg2, Pon1, Ppa1, Prdx2, Prdx4, Psma2, Psma4, Psma6, Psmb2,
Psmb7, Psmb9, Psmc5, Psmd6, Psme1, Psme2, Psmg1, Pxmp4, Rack1, Rbis, Rbm25l1, Rbm8a, Rcbtb2, Rcl1, Retreg1, RGD1561181, RGD1563521, RGD1564906, RGD1565157, Rhot1, Rnaset2, Rnf128, Rpl10a, Rpl18, Rpl23,
Rpl32, Rpl6, Rpp14, Rps10, Rps17, Rps19, Rps20, Rps3a, Rps5, Rps8, Rpsa, RT1-Da, Sc5d, Scarb1, Sec11a, Sec11c, Sec22b, Selenof, Selenoi, Sephs2, Serpina10, Serpind1, Shmt2, Sigmar1, Slc16a1,
Slc22a7, Slc2a2, Slc7a7, Smim14, Snrpel1, Snx3, Sod1, Spcs3, Src, Srsf11, Ssr2, Ssr3, Stmn1, Sub1, Sult1a1, SULT1C1, Sult1e1, Sult2a1, Tbca, Timm13, Timm23, Timm8a1, Tm9sf2, Tmed2, Tmed7,
Tmem50a, Tmem97, Tnfrsf9, Tob2, Tram1, Tsc22d3, Tspan12, Tuba1b, Tubb4b, Tubb5, Txn1, Txndc12, Ube2b, Ubl4a, Ugdh, Unc50, Uso1, Vdac3, Vmp1, Vps29, Vtn, Washc3, Xirp1, Ybx1, Yipf5,
Ywhah, Zfp189, Zfp354a

Down-regulated or lower (272):
Glyatl2, Kmt2b, Kank1, Map2k5, Insig2, Atp6ap2, Pklr, Hacl1, Smpdl3a, Sert1, Ctdsp1, Fos, Dhrs1, Epcam, Ahcy, Cisd3, Pecr, Cyb5a, Cdo1, Nfe2l2, Akap4, Hmga2, Inhbe, Sdhb, Alas2,
Glul, Bsg, Scn4a, Fzd5, Pxylp1, Ehhadh, Selenbp1, Cmbl, Itih4, Pold4, Abcc6, Prdx1, Hspa8, Rida, Serpina3c, Gdf15, Rbp1, Ldha, Hadhb, Pts, Tmem205, Plg, C13h1orf115, Spon2, Slc25a25,
Carhsp1, Banf1, Plbd2, Fcna, Clta, Scp2, Gstt3, Smad5, Ftcd, Cxcl12, Zfp36l1, Rarres2, Pccb, Nit2, Fgb, Serf2, Rnase4, Slc19a2, Wfdc2, Slc22a18, Fetub, G0s2, Acly, Grhpr, Tars1,
Kdelr1, Serpina3n, Slc25a10, Txndc15, G6pc1, Akr1a1, Fads1, Vegfa, Tacr1, Dgat2, Abtb2, Prodh1, Pkig, Atp5f1d, Coa5, Capn15, Nrep, Rrp7a, Cse1l, Hp, Ctsf, Btg2, Fam120a, Retsat, UGT1A6,
Csrp1, Slc25a30, Stac3, Slpi, Srd5a1, Bkgd, Os9, Acox1, Ier2, Eef2, Spp2, Pabir1, Adora3, Naxd, Auh, Wbp2, C5l1, Kcna2, Ninj1, Cyp2e1, Mag, Atp5mc3, Ppp4r3a, Eci3, Atp5mc1,
Rab11a, Pgap6, Dus1l, Arhgef19, Mgat4b, Echs1, Cbs, Slco2b1, Rpl10, Fbp1, Cpn1, Mif, Mmp2, LOC302085, Popdc2, Dnase1l3, Cyp3a23-3a1, Rai14, Dhtkd1, Lgals8, Stmp1, Acss2, Tmem14c, Aox1, Nr1h3,
Sparc, Apoc1, Rdh11, Phlda3, Rpl12, Slc10a1, Anpep, Papss2, Prkd3, Cmtr1, Atf3, Acadm, Hspa5, CES5, Aldh6a1, Marchf6, Katnbl1, Taldo1, Ibsp, Rnf10, Sypl1, Rybp, Hrg, Atp5f1c, Atp6v0b,
Adipor2, Kynu, Fabp1, Tmem150a, Slc22a1, Chst10, Litaf, Gucy1b2, Baat, Ip6k1, Foxa2, Dapk1, Hnrnpk, Akr1d1, Dusp2, Ces1c, Nlgn2, Tat, Slc66a2, Etfb, Gsta3, Tsc22d1, Macrod1, Phb2, Esd,
Helz2, Dcxr, Cpb2, Psmc4, Hpn, Hao2, Tst, Cd14, Acp3, Fasn, Vkorc1, Pah, Acadvl, Bckdhb, Dio1, Adamtsl4, Ttn, Perp, Aldh3a2, Osgin1, Rps15, Serping1, Nptxr, Prph, Agt,
C3, Lrp1, Tpsb2, Tmem176a, Cavin3, Gnmt, Asic3, Lhpp, Dab2ip, LOC100125365, Cth, Cdh17, Srrm2, Lamtor1, Oaf, Ghdc, Vps51, Msrb1, Cdipt, Ang, Hal, Apoa2, Gamt, Polr2i, Gcgr,
Ppp2r5e, Stap2, Azgp1, Acaa2, Tmcc2, Tceal8, Glod5, Abcb11, Selenop, Asgr2, Mrps5, Psmb4, Lipc, Mgat3, Cox5a, Nrbp2, Pxmp2, Hhex, Arap1, Arg1, Cyp3a18, Ppp1r3c
